CRCGN015_MCF10A.TP53.M_24H:L03
Homo sapiens, Harmonizome dataset Carcinogenome Chemical Perturbation Carcinogenicity Signatures

aflatoxin-b1 10.7 um perturbation at 24 h in MCF10A.TP53.M (Carcinogenome)

Set type: small molecule perturbation
Association: gene-small molecule perturbation associations by differential expression of gene following small molecule perturbation
Measurement: gene expression by L1000 assay

Increased expression (136):
E2F2 KLHL9 CASP10 AGR2 HSD17B11 PRKCH HLA-DRA GIMAP4 RSF1 CASP5 GARRE1 GIMAP6 CDK19 CASP1 TXK RASSF9 SAMD9 PARP11 TRAT1 CD1D TNFSF10 PLAAT2 KCNA3 MUC4 CCR2
NR2C2 ZC3H12A OAS2 ATOH1 ALG8 TBC1D22B TLR6 SAMHD1 APOL3 DHRS9 CCDC88C IL18RAP BMP8B RCAN3 DENND1A CCDC85B EMSY ADO CSN1S1 STAT4 GABRR1 TMLHE FGF12 LILRA5 FANCE
HESX1 GCM1 CD300A CCR6 PIK3CG ZNF780A SLC12A6 IFNA2 ZNF460 ZNF234 ZNF334 FAM135A ZNF780B ITGAM PECAM1 GCM2 SLCO5A1 SNTG2 PARP8 ADGRF1 STAP2 CD101 RSAD2 HOXD10 DIAPH3
GJB5 CALCRL KLF3 PLEKHH3 AAMDC LDHAL6B MANEA ZNF214 IFNA1 LCOR AGBL3 ZNF81 LPAR6 ANP32D USH2A FAM124B MROH9 PADI4 MOB3B ZBTB33 DUOX2 SEMG2 TLR8 HCRTR1 OR2F2
BIN2 SPICE1 SFRP4 HIC1 CFAP68 MTMR7 ALDH3B2 RIBC2 ADRB1 CLNS1A AP4E1 COMP IMPG1 TRPM8 TLR7 EPN3 GIMAP5 MMP1 RNF144A SLFN12 SPO11 ZBP1 CXCR6 CD28 PTTG2
C2CD2 GJA4 NANOS2 ZNF493 ZFP91 OR2J2 CLEC7A SOX18 SRY DKK2 TDRKH

Decreased expression (18):
- DHRS7 (dehydrogenase/reductase 7)
- LYPLA1 (lysophospholipase 1)
- ANKRD10 (ankyrin repeat domain 10)
- MPC2 (mitochondrial pyruvate carrier 2)
- SLC35F2 (solute carrier family 35 member F2)
- TIMP1 (TIMP metallopeptidase inhibitor 1)
- HMG20B (high mobility group 20B)
- RPIA (ribose 5-phosphate isomerase A)
- PCNA (proliferating cell nuclear antigen)
- FOS (Fos proto-oncogene, AP-1 transcription factor subunit)
- FGL1 (fibrinogen like 1)
- APMAP (adipocyte plasma membrane associated protein)
- CD81 (CD81 molecule)
- ZCCHC8 (zinc finger CCHC-type containing 8)
- SMURF2 (SMAD specific E3 ubiquitin protein ligase 2)
- SLC43A1 (solute carrier family 43 member 1)
- AHCYL1 (adenosylhomocysteinase like 1)
- EVA1B (eva-1 homolog B)
